CPC006 HT29 24H-promazine hydrochloride-10.0
Homo sapiens, Enrichr library LINCS L1000 Chem Pert

Set type: genes differentially expressed after treatment with a drug or compound
Resource: https://clue.io/

Up-regulated or higher (152):
ABI2 ADA ADH5 AKR1C1 AKR1C2 ALOX5AP ANAPC5 ANKRA2 ANKRD12 ANXA2P1 APEH APOE ARHGAP35 ASRGL1 ATAD2 BAX BCL6 BEX4 BIRC2 BRD3OS BTF3P11 C1orf56 C2CD5 C5 C6orf120
CACNA1D CACNA2D2 CACYBP CALU CAPN9 CASKIN2 CASP10 CASP6 CAT CAV2 CBFA2T2 CBLL1 CCDC144A CCKAR CCL25 CCNA2 CD81 CDC14A CDH3 CDHR1 CEP76 CFAP410 CHRD CLEC7A CLN3
CLPX COCH CORO2B CORT COTL1 COX8A CRB1 CRBN CRISP1 CYP2E1 CYP2W1 DAPK1 DCAF10 DENR DHX38 DLGAP4 DNAJC6 DNMT3L DRD2 DSG2 EBP EDA EIF1AX EIF5A EP300
EPN2 ERC2 ERGIC3 ERLIN1 ETV2 FAM53C FBXL6 FBXO11 GDI2 GHR GNAI2 GNB1L GRID2 GRM4 GTF3C1 GYS1 H3C3 HBS1L HIGD1B IDUA IFT122 IGFBP1 IL22RA1 JPT2 JUN
KIAA0509 LINC03124 MAIP1 MAPKBP1 MEAK7 MFSD1 MPC2 NAV2 NEU2 NOTCH1 NPAS1 NT5C PCDH7 PKP3 PLP1 PLS1 PLS3 PLSCR2 PLVAP PLXDC1 PLXNA1 PLXNB1 PODXL POLD4 PPP2R5D
PROS1 PTGDR RFPL2 RFX1 RPL18 RPS6KA1 SDHAF3 SIKE1 SLC22A1 SLC27A3 SLC29A1 SLC30A10 SLC38A6 SLC3A2 SMC1A SNCA SPAG7 SPN SPPL2B SRGN SRPK3 SSTR3 STX1A TRAP1 TRIM13
UTP25 WIPI1

Down-regulated or lower (87):
ADRB2, USP7, AMH, CD47, TNIP1, GPX7, GABPB1, BCL6, RB1, TARBP1, BAZ1B, CDYL, GRIA3, ARAP3, ASIC2, DDX5, ARF1, PTPRK, ICMT, TXNL4B, DDOST, ARL1, DTNB, GLB1L, CD8B,
ATP6V1D, BID, CCND2, TGFBR2, DTNA, RXYLT1, TAFAZZIN, ADGRE3, PTPRC, TENT5A, ADGRL2, SPDL1, ITGA2B, HERC6, ANKLE2, ASPH, KIF14, CABIN1, HAMP, ADCK2, EXOC2, FAM215A, ANXA11, GUCY1A2, CDC16,
ARHGEF2, ITGB4, C8orf44, GUK1, GAS7, ARL6IP1, H2AC6, ALOX12, PIK3R4, ATP6V1A, NPC1, FIRRM, CPOX, DFFB, CD4, DPP6, DRAM1, STAT5B, GRN, CYP1A1, GGTLC2, ADCY1, FGFR2, GALNT7, GNPAT,
EED, FOS, FKBP14, INPP1, LDAH, EID1, H4C5, BZW1, EIF4EBP1, ACTB, ALAD, CLCN3
